CRCGN014_HEPG2_3H:D08
Homo sapiens, Harmonizome dataset Carcinogenome Chemical Perturbation Carcinogenicity Signatures

2-chloro-p-phenylenediamine sulfate 40.0 um perturbation at 3 h in HEPG2 (Carcinogenome)

Set type: small molecule perturbation
Association: gene-small molecule perturbation associations by differential expression of gene following small molecule perturbation
Measurement: gene expression by L1000 assay

Increased expression (68):
- DDIT4 (DNA damage inducible transcript 4)
- PNKP (polynucleotide kinase 3'-phosphatase)
- ATP11B (ATPase phospholipid transporting 11B (putative))
- EGR1 (early growth response 1)
- MAP7 (microtubule associated protein 7)
- MAMLD1 (mastermind like domain containing 1)
- JUN (Jun proto-oncogene, AP-1 transcription factor subunit)
- MOK (MOK protein kinase)
- JADE2 (jade family PHD finger 2)
- CIAO3 (cytosolic iron-sulfur assembly component 3)
- NR1H2 (nuclear receptor subfamily 1 group H member 2)
- EPN2 (epsin 2)
- ZFP36 (ZFP36 zinc finger CCCH-type)
- CLPX (caseinolytic mitochondrial matrix peptidase chaperone subunit X)
- ZNF589 (zinc finger protein 589)
- NFKBIA (NFKB inhibitor alpha)
- GADD45B (growth arrest and DNA damage inducible beta)
- HSPA1A (heat shock protein family A (Hsp70) member 1A)
- MINDY1 (MINDY lysine 48 deubiquitinase 1)
- FOSL1 (FOS like 1, AP-1 transcription factor subunit)
- SSBP2 (single stranded DNA binding protein 2)
- FCHO1 (FCH and mu domain containing endocytic adaptor 1)
- PEX11A (peroxisomal biogenesis factor 11 alpha)
- CDPF1 (cysteine rich DPF motif domain containing 1)
- RRS1 (regulator of ribosome synthesis 1)
- CEBPD (CCAAT enhancer binding protein delta)
- INPP4B (inositol polyphosphate-4-phosphatase type II B)
- CAPN1 (calpain 1)
- HOXA10 (homeobox A10)
- KRT2 (keratin 2)
- AMDHD2 (amidohydrolase domain containing 2)
- GADD45A (growth arrest and DNA damage inducible alpha)
- KCNK5 (potassium two pore domain channel subfamily K member 5)
- KIF20A (kinesin family member 20A)
- DNAJB2 (DnaJ heat shock protein family (Hsp40) member B2)
- PMAIP1 (phorbol-12-myristate-13-acetate-induced protein 1)
- PPP2R1A (protein phosphatase 2 scaffold subunit Aalpha)
- LCN2 (lipocalin 2)
- HOXA10-HOXA9 (HOXA10-HOXA9 readthrough)
- PPARG (peroxisome proliferator activated receptor gamma)
- TRIB1 (tribbles pseudokinase 1)
- DIPK1A (divergent protein kinase domain 1A)
- CYTH2 (cytohesin 2)
- GATA3 (GATA binding protein 3)
- LCE2B (late cornified envelope 2B)
- ITGA5 (integrin subunit alpha 5)
- DMTF1 (cyclin D binding myb like transcription factor 1)
- PLK3 (polo like kinase 3)
- IER3 (immediate early response 3)
- LORICRIN (loricrin cornified envelope precursor protein)
- CTC1 (CST telomere replication complex component 1)
- MAPKBP1 (mitogen-activated protein kinase binding protein 1)
- PHLDA2 (pleckstrin homology like domain family A member 2)
- DUSP4 (dual specificity phosphatase 4)
- ALOX12B (arachidonate 12-lipoxygenase, 12R type)
- VGLL4 (vestigial like family member 4)
- DOC2A (double C2 domain alpha)
- STIMATE (STIM activating enhancer)
- INTS3 (integrator complex subunit 3)
- TNKS2 (tankyrase 2)
- TIPARP (TCDD inducible poly(ADP-ribose) polymerase)
- IL37 (interleukin 37)
- IKBKE (inhibitor of nuclear factor kappa B kinase subunit epsilon)
- DUSP6 (dual specificity phosphatase 6)
- ID2 (inhibitor of DNA binding 2)
- RPS6KA2 (ribosomal protein S6 kinase A2)
- SCRN1 (secernin 1)
- TREX2 (three prime repair exonuclease 2)

Decreased expression (50):
PCCB, GNAS, C2CD5, CD320, CDK4, HACD3, LDHD, CNDP2, CCNB1, THAP11, TSEN2, NRIP1, CDC25B, TCTN1, SLC7A5, DNM1L, SLC35F2, CHMP4B, FASTKD5, CDK6, ZNF586, DHX29, ST6GALNAC2, PSMB10, RPP38,
CCNB2, CSK, RELN, PLEKHJ1, TMEM51, EIF5, PROS1, MAPK13, CD63, HDAC2, BPIFA1, KRT13, DNAJC15, STAT1, ZMIZ1, TUBA1B, PKIG, CAB39, KRT4, USP14, SLC30A9, MFAP4, DNAAF5, MSX1, KDM3A
